fulvestrant-704
Homo sapiens, Harmonizome dataset CMAP Signatures of Differentially Expressed Genes for Small Molecules

Set type: small molecule perturbation
Association: gene-small molecule associations by differential expression of gene following small molecule perturbation
Measurement: gene expression by microarray

Increased expression (99):
- AP2A2 (adaptor related protein complex 2 subunit alpha 2)
- APPBP2 (amyloid beta precursor protein binding protein 2)
- ASCC1 (activating signal cointegrator 1 complex subunit 1)
- ATG12 (autophagy related 12)
- ATP6V1C1 (ATPase H+ transporting V1 subunit C1)
- BCKDHA (branched chain keto acid dehydrogenase E1 subunit alpha)
- BSPRY (B-box and SPRY domain containing)
- C2CD5 (C2 calcium dependent domain containing 5)
- CACNG4 (calcium voltage-gated channel auxiliary subunit gamma 4)
- CBFA2T2 (CBFA2/RUNX1 partner transcriptional co-repressor 2)
- CBX6 (chromobox 6)
- CCDC85B (coiled-coil domain containing 85B)
- CCN3 (cellular communication network factor 3)
- CDC42EP2 (CDC42 effector protein 2)
- CENPN (centromere protein N)
- CERS6 (ceramide synthase 6)
- CHAF1B (chromatin assembly factor 1 subunit B)
- CLTB (clathrin light chain B)
- CLU (clusterin)
- CREM (cAMP responsive element modulator)
- CUL4B (cullin 4B)
- DAXX (death domain associated protein)
- DHFR (dihydrofolate reductase)
- DUS2 (dihydrouridine synthase 2)
- EIF2B3 (eukaryotic translation initiation factor 2B subunit gamma)
- EIF3J (eukaryotic translation initiation factor 3 subunit J)
- FASTKD3 (FASTK mitochondrial RNA regulator 3)
- FASTKD4 (FASTK mitochondrial RNA regulator 4)
- FEZ1 (fasciculation and elongation protein zeta 1)
- FH (fumarate hydratase)
- FKBP8 (FKBP prolyl isomerase 8)
- FUBP3 (far upstream element binding protein 3)
- GOLGA1 (golgin A1)
- GPR87 (G protein-coupled receptor 87)
- GSTT1 (glutathione S-transferase theta 1)
- HEATR1 (HEAT repeat containing 1)
- HGSNAT (heparan-alpha-glucosaminide N-acetyltransferase)
- HIBCH (3-hydroxyisobutyryl-CoA hydrolase)
- HMGCS1 (3-hydroxy-3-methylglutaryl-CoA synthase 1)
- HOXA4 (homeobox A4)
- HTT (huntingtin)
- INHBC (inhibin subunit beta C)
- IQCE (IQ motif containing E)
- ISCA1 (iron-sulfur cluster assembly 1)
- ITGBL1 (integrin subunit beta like 1)
- KHDRBS3 (KH RNA binding domain containing, signal transduction associated 3)
- KYAT3 (kynurenine aminotransferase 3)
- LINC00339 (long independently transcribed non-coding RNA 339)
- MAP3K7 (mitogen-activated protein kinase kinase kinase 7)
- MAST2 (microtubule associated serine/threonine kinase 2)
- MRPL19 (mitochondrial ribosomal protein L19)
- MTARC1 (mitochondrial amidoxime reducing component 1)
- MTMR6 (myotubularin related protein 6)
- MTSS1 (MTSS I-BAR domain containing 1)
- MYL10 (myosin light chain 10)
- N4BP2L1 (NEDD4 binding protein 2 like 1)
- NCOA1 (nuclear receptor coactivator 1)
- NEU1 (neuraminidase 1)
- NFKBIL1 (NFKB inhibitor like 1)
- NINJ1 (ninjurin 1)
- NNMT (nicotinamide N-methyltransferase)
- NTAN1 (N-terminal asparagine amidase)
- NTRK3 (neurotrophic receptor tyrosine kinase 3)
- NUCB2 (nucleobindin 2)
- NXT2 (nuclear transport factor 2 like export factor 2)
- PADI1 (peptidyl arginine deiminase 1)
- PEMT (phosphatidylethanolamine N-methyltransferase)
- PLAUR (plasminogen activator, urokinase receptor)
- PLCB4 (phospholipase C beta 4)
- PLGRKT (plasminogen receptor with a C-terminal lysine)
- PLSCR3 (phospholipid scramblase 3)
- PNRC1 (proline rich nuclear receptor coactivator 1)
- POLD4 (DNA polymerase delta 4, accessory subunit)
- PRB1 (proline rich protein BstNI subfamily 1)
- PSAP (prosaposin)
- RITA1 (RBPJ interacting and tubulin associated 1)
- RLIG1 (RNA 5'-phosphate and 3'-OH ligase 1)
- RNF141 (ring finger protein 141)
- RPUSD2 (RNA pseudouridine synthase domain containing 2)
- RWDD1 (RWD domain containing 1)
- SCD (stearoyl-CoA desaturase)
- SIK3 (SIK family kinase 3)
- SLC25A14 (solute carrier family 25 member 14)
- SLC30A1 (solute carrier family 30 member 1)
- SMARCA5 (SNF2 related chromatin remodeling ATPase 5)
- SMARCC2 (SWI/SNF related BAF chromatin remodeling complex subunit C2)
- SMC3 (structural maintenance of chromosomes 3)
- SOCS5 (suppressor of cytokine signaling 5)
- STAC (SH3 and cysteine rich domain)
- SYF2 (SYF2 pre-mRNA splicing factor)
- TDG (thymine DNA glycosylase)
- THOC1 (THO complex subunit 1)
- TMEM94 (transmembrane protein 94)
- TNFRSF13B (TNF receptor superfamily member 13B)
- TSPAN31 (tetraspanin 31)
- TUT4 (terminal uridylyl transferase 4)
- VPS39 (VPS39 subunit of HOPS complex)
- WHR1 (winged helix repair factor 1)
- YTHDC2 (YTH N6-methyladenosine RNA binding protein C2)

Decreased expression (99):
SLC35H1, H4C11, MAPK10, ATP8B1, OR1F1, SGK2, IFI6, WDR5B, KCNMB4, FAM86B1, CDIPT, LMBR1L, PIK3C2B, NOD1, CCT6B, GTF2I, CDA, AIPL1, SPECC1L, COG4, ERN1, CA7, SLC16A2, CHEK2, AXIN1,
VIPR1, TJP2, LCT, LRRC37A3, HMX1, FMOD, ODAD2, ENTREP1, RLBP1, LINC00216, TMEM243, ADAP2, ABI3BP, OLFML2A, MNT, GBX2, BTNL3, OMG, DYSF, POR, TRAPPC12, ATXN2, PIGR, ULK1, OCLM,
PMEL, ZNF280A, NUDT3, SLC39A1, NPDC1, GPR12, IPO8, CCZ1, RPAP2, H2BC4, STAP2, KLK6, FSCN3, PARM1, UGGT1, DMBT1, CCNA1, MGA, FASTKD1, ACAD10, TFCP2L1, AP1B1, BBOF1, H2BC10, SYT13,
YIF1B, WDR19, GPR21, SSBP3, AACS, ACBD4, POLD1, TBC1D16, MSX1, CTAGE9, BSCL2, SLC43A1, RPS17P5, EEIG1, G6PC2, PGPEP1, SLC7A9, ALKBH4, DCAF16, KLHL21, RRP1, POU5F1B, NALF2, MAPKBP1
